Down syndrome DOID-14250 human GSE19681 sample 1065
Homo sapiens, Enrichr library Disease Perturbations from GEO

Study: GSE19681
Set type: genes differentially expressed in disease samples or models against controls
Resource: http://www.ncbi.nlm.nih.gov/geo/

Up-regulated or higher (335):
DHRS9, MEST, TOMM5, RPS11, ACADM, HBB, TALDO1, PGAM1, VAMP7, PLAGL1, LOC100505937, IFI6, SNRPF, RNH1, SERF2, RGS2, RPS5, NDUFB3, HNRNPC, NOP58, NFIL3, KIAA0894, TMEM135, PRR13, XK,
YWHAB, STXBP5, FOSB, NDUFA8, EEF1B2, ANK1, YWHAE, GATD3, DYNLT1, SLITRK6, TFR2, EIF3M, GYPC, PSMA7, SELENOK, RPS2, NMD3, TXN, CHCHD3, MYL12A, OSTC, RPL11, HPGD, ATP5PF, PFKL,
NIPSNAP3A, DDX21, GYPB, CPA3, RPS4X, CSF2RB, ANXA1, LDHA, PIM2, MRPL3, KLF6, FTH1P5, RPS29, LOC100507625, PRNP, GPI, CCT7, TOMM6, CALR, ADSL, PSMG1, TUBA1C, CLC, ZFP36L1, PCBP1,
MS4A3, FAM117A, ICAM4, PPIB, NUCLEOLIN, MAP2K3, CD69, PRSS21, PTMAP5, PTPRC, YBX3, GDI2, ARL4A, FCER1A, NPM1, ATP5F1C, FOS, NMI, FTL, PRPF19, ZBTB5, EEF1A1P9, ANKRD28, ANP32A, TMEM14C,
PABPC3, SLC40A1, VDAC3, MEIS2, PTPN6, RAD21, ARHGAP15, H2AC6, PSMA4, ERH, LARP1, RACK1, EBPL, TUBB6, RPS20, RYR3, PLIN2, TRMT112, ELF1, RPL30, CNRIP1, HCLS1, HK1, CA1, TMBIM4,
PCMT1, NFKBIZ, RPL3, BACE2, HIGD1A, CCT4, STOML2, HPGDS, APLP2, RPL5, LOC100996255, TUBB3, HDC, CMBL, EEF1A1, ITGA4, MAPK6, LYL1, LY6E, S100A4, TUBB, MRPS6, STRADB, PVT1, SNRPG,
SERPINF1, LOC100507328, RPS14P3, CCT3, PTMA, CDK6, RPL23, PDCD4, RPSA, NOP53, SNX5, TKT, LOC100287628, ILF2, SAT1, PRG2, NFKBIA, HNRNPA1L2, EIF5A, RAB8A, HMGN1, SDCBP, SERP1, H2BC7, TP53,
AKR1B1, STMN1, NME4, EMP3, FTH1, LXN, LCP1, MT-ND3, H3-3B, CAPNS1, IRS2, MT-ND4, PFN1, TMTC1, JUN, GCSHP5, LYAR, CIAO2B, LYZ, SMIM19, TIMP1, BLVRA, LOC100506844, PRKACB, KARS1,
FBL, BSG, EEF2, ANXA5, CSRNP1, CCT2, SOD1, CIAO2A, EXOSC8, EIF4A3, UBE2L6, KCNH2, RPL36, PABPC1, RPS6, RPLP0P6, TUBB4B, CLCA1, DCTPP1, SS18L2, MIR4435-2HG, IRF7, EIF4A1, MRFAP1, KIT,
SRI, MIF, GLO1, PNMT, ISG15, NR4A2, TAGLN2, PPIA, CYTL1, NR4A1, DUSP1, FABP5, LAMTOR1, DUT, FOLR1, PLAC8, BASP1, USP16, ACTB, DNTTIP2, CCT8, RPS26, BANF1, ASAH1, YBX1,
CGA, CAT, EEF1G, PRR11, C1QBP, GNAI1, RPL41, DLC1, BLVRB, C16orf54, SLC25A33, CA2, CERS2, CDK4, LAMA5, EGR1, RPL34, PIP4K2A, S100A6, ANAPC16, H2BC5, JAK2, MALAT1, EBNA1BP2, TSC22D3,
RPS3, BCAT1, RPS8, PRXL2A, EIF3E, TUBA1A, DYNLL1, ROBO1, RPL39, RPL13, GSTP1, NFE2, SERBP1, NARS1, FKSG49, SLIRP, RPL22L1, RHAG, APOC1, CTDNEP1, GCSAML, TTC19, PMAIP1, ODC1, RAC2,
CD47, TRIB2, GATA1, COL18A1, EGR3, MT-CO3, BZW2, TIPARP, HSP90AB1, RELN, SRGN, ECH1, MYADM, CTNNBL1, TTLL12, NACA4P, MX1, MTHFD1, ZFP36, ENO1, SGK1, ATIC, HSPA8, CLIC1, SND1,
TBCA, PARK7, RPS9, RPS27L, TSPO, CPPED1, MPP1, YWHAZ, HBG2, HMBS

Down-regulated or lower (265):
GTF3C5, GOLGA8B, COX6C, CXXC5, NDUFS5, PTP4A2, HNRNPA1P10, PLEKHB2, SLC25A3, CMTM6, SCD5, CTCF, MT-CO2, RPLP0, RPL21, SRSF2, RPL36A, LATS2, VCL, RPS16, NXF1, SPINT2, ACTG1, RPP40, XIST,
CCND2, RAB5IF, IER2, UBC, RPL36AL, ABCC1, B2M, RPS19, FSCN1, LINC01000, SRP14, PSMG2, ANKRD39, SLC7A5, COX4I1, MACROH2A1, SLC25A5, GATA2, AZIN1, LUZP6, RPL22, SLC35B1, MTCH1, PFKFB3, H2AC19,
CD3D, EIF3L, BIN2, COXFA4, SH3BGRL3, EIF4G2, RPL9, LINC01002, RPS13, HSP90AA1, SLC38A2, CWC15, HLA-C, PKD1P1, SETD1B, POLR2B, UPF2, DCAF6, RYBP, MEFV, LAPTM5, H2AZ1, GOLGA8H, SMIM24, IRX1,
HLA-F, KANSL2, KLHL21, OPHN1, RPL4, RPS17, NDUFS6, HLA-A, YWHAQ, DDX5, LOC285074, SATB1, BRPF1, HSPA1A, EIF4A2, RPS15, RFLNB, LAPTM4B, SKP1, PRSS2, TRIM24, ABHD17A, GOLGA8A, GLIS2, IMPDH2,
RPL13A, HLA-B, DNAJC1, CRNDE, HOXB4, DAZAP2, RPL7A, EIF1, KDM3A, RPS23, CFL1, CHCHD2, RGS16, YTHDF1, IDI1, BTBD1, ANKRD29, BIRC2, LYN, RPL24, BHLHE40, JUND, BEX3, SRP9, LOC728825,
RPL28, SCHIP1, PRKAR2B, RPS3A, ARPC2, B3GNT2, DNASE2, TERF2IP, RNPS1, NOP10, RSRC2, RPS15A, CRISP3, COL11A1, HSPB1, CDC42SE2, H4C3, PTTG1IP, HLA-J, PPP1CC, GADD45A, CD34, TXNIP, SCAF8, STOM,
RBM3, SNRPB, SFPQ, TDRD9, ATP5F1E, WAC, SEC61B, RAB8B, CD164, WASF1, MT2A, RGPD8, MEF2D, TMEM123, UQCRB, MXRA7, TMSB4X, CIRBP, UBE2E3, HNRNPH1, CD44, PBX1, TENT4A, BRD2, PRSS3,
PF4, SLC25A6, ISCU, IGSF10, MT-ND2, SACM1L, IGFBP7, SNHG1, HOXA9, SF3B1, RPL10A, SNHG6, GIT1, MAX, CD81, RPS27, SLC37A1, MPC2, AHR, UNC5B, SPINK2, HMGN2, NACA, RPS24, EIF3H,
DNMT1, CST3, POC5, NET1, HLA-E, PI4KAP1, KIF5B, HOXA5, AIF1, TRIM8, GABARAP, RCC2, TENT5C, ATP5MG, ATF4, PDLIM1, ITM2A, DKFZP586I1420, BAMBI, RPL27A, HYOU1, HHEX, ANXA3, CCNG1, STAU1,
LOC158960, H3P6, ATP6V0C, WDR82, STAM, RPL15, KLRB1, FAM168B, CD63, PPP1R16B, GAPDH, CHSY1, HLA-G, SMIM3, RPS4Y1, NME1-NME2, NRGN, HOXB9, RAP1B, ARID3B, ITGA2B, CRBN, TUBA1B, MYH9, RNF11,
SNHG8, CDK2AP1, RICTOR, TMA7, MSN, UQCRH, LASP1, LMO2, ACE2, NAE1, PPA1, NAP1L1, PIM3, KLF10, DHX15
